# merbromin-3439

Organism: Homo sapiens
Source: Harmonizome dataset CMAP Signatures of Differentially Expressed Genes for Small Molecules
Set type: small molecule perturbation
Association: gene-small molecule associations by differential expression of gene following small molecule perturbation
Measurement: gene expression by microarray

Increased expression (99):
ABCB6, ADM, AFDN-DT, AKAP7, AOX1, AP1G2, APBB2, APOM, ARAP1, ARHGAP1, ARHGDIA, ARTN, ATOSB, BLTP1, BTBD7, CCDC28B, CCNO, CDH6, CLIC4, COMT, DENND2B, DOK1, E2F4, ECE1, FCMR,
FGFR2, FHL1, FKBP5, FKBP8, FLOT1, GALC, GALK1, GPATCH3, GPER1, GPR143, GREB1, HEY2, HLA-DPA1, IFIT5, IFT27, ITGB4, KATNB1, KDM4A, KLHL22, LHX1, LMNA, LPCAT4, LUZP1, MAFF, MAP3K4,
MARK2, MDM2, MED14, MICAL3, MORC3, MYO1E, NAB2, NEDD9, NFKBIL1, NT5E, PHLDB1, PIM2, PITX1, PLEC, POLL, PRLR, PSD4, R3HDM4, RAB11B, RBM8A, RGS3, RHEB, RRN3P1, S100A13, S100A9,
SCD5, SLC16A3, SLC22A4, SLC35E2A, SMTN, SOX15, SPINK4, SPTBN1, ST20, TADA2A, TBX19, THBS3, TMPO, TMPRSS4, TRAFD1, TRAPPC10, TTC33, UBE2L3, UTP18, UTP25, XRCC3, ZBTB6, ZNF235, ZNF253

Decreased expression (99):
- CCP110 (centriolar coiled-coil protein 110)
- XRCC2 (X-ray repair cross complementing 2)
- H2BC4 (H2B clustered histone 4)
- PKD2 (polycystin 2, transient receptor potential cation channel)
- EPB41L5 (erythrocyte membrane protein band 4.1 like 5)
- HMOX1 (heme oxygenase 1)
- SCAMP5 (secretory carrier membrane protein 5)
- KDM5C (lysine demethylase 5C)
- WDR76 (WD repeat domain 76)
- TGFBRAP1 (transforming growth factor beta receptor associated protein 1)
- TRNAU1AP (tRNA selenocysteine 1 associated protein 1)
- STARD5 (StAR related lipid transfer domain containing 5)
- GTF2H3 (general transcription factor IIH subunit 3)
- KCNF1 (potassium voltage-gated channel modifier subfamily F member 1)
- FAM30A (family with sequence similarity 30 member A)
- BTBD2 (BTB domain containing 2)
- PLEKHB1 (pleckstrin homology domain containing B1)
- APBB3 (amyloid beta precursor protein binding family B member 3)
- ATAD5 (ATPase family AAA domain containing 5)
- BEX4 (brain expressed X-linked 4)
- CYP2R1 (cytochrome P450 family 2 subfamily R member 1)
- USP27X (ubiquitin specific peptidase 27 X-linked)
- PLA2G3 (phospholipase A2 group III)
- GLS2 (glutaminase 2)
- EEF2KMT (eukaryotic elongation factor 2 lysine methyltransferase)
- TRAIP (TRAF interacting protein)
- GSTCD (glutathione S-transferase C-terminal domain containing)
- ERCC4 (ERCC excision repair 4, endonuclease catalytic subunit)
- ARHGEF10L (Rho guanine nucleotide exchange factor 10 like)
- VAX2 (ventral anterior homeobox 2)
- TMSB15A (thymosin beta 15A)
- LHX6 (LIM homeobox 6)
- HSPA1L (heat shock protein family A (Hsp70) member 1 like)
- LINC03124 (long independently transcribed non-coding RNA 3124)
- STRA6 (signaling receptor and transporter of retinol STRA6)
- RNF126P1 (ring finger protein 126 pseudogene 1)
- ZNF204P (zinc finger protein 204, pseudogene)
- H1-3 (H1.3 linker histone, cluster member)
- AGPAT3 (1-acylglycerol-3-phosphate O-acyltransferase 3)
- SLC12A8 (solute carrier family 12 member 8)
- LYPLA2P1 (LYPLA2 pseudogene 1)
- ZNF747 (zinc finger protein 747)
- INO80D (INO80 complex subunit D)
- PHLPP1 (PH domain and leucine rich repeat protein phosphatase 1)
- TMEM53 (transmembrane protein 53)
- GIT1 (GIT ArfGAP 1)
- JADE1 (jade family PHD finger 1)
- ELOVL4 (ELOVL fatty acid elongase 4)
- TEP1 (telomerase associated protein 1)
- SLC9A2 (solute carrier family 9 member A2)
- ZNF350 (zinc finger protein 350)
- DUSP13B (dual specificity phosphatase 13B)
- CAPN5 (calpain 5)
- MRPL44 (mitochondrial ribosomal protein L44)
- TSPAN15 (tetraspanin 15)
- TAF4B (TATA-box binding protein associated factor 4b)
- MGC12488
- EXO5 (exonuclease 5)
- ENO2 (enolase 2)
- GINS4 (GINS complex subunit 4)
- ALDH1A3 (aldehyde dehydrogenase 1 family member A3)
- MRNIP (MRN complex interacting protein)
- ZNF652 (zinc finger protein 652)
- TRIM25 (tripartite motif containing 25)
- SUZ12P1 (SUZ12 pseudogene 1)
- MED9 (mediator complex subunit 9)
- DEAF1 (DEAF1 transcription factor)
- NUP62CL (nucleoporin 62 C-terminal like)
- SAYSD1 (SAYSVFN motif domain containing 1)
- GCNT1 (glucosaminyl (N-acetyl) transferase 1)
- KCTD7 (potassium channel tetramerization domain containing 7)
- QSER1 (glutamine and serine rich 1)
- INPP5J (inositol polyphosphate-5-phosphatase J)
- ZC3H3 (zinc finger CCCH-type containing 3)
- TSPYL2 (TSPY like 2)
- BICRA (BRD4 interacting chromatin remodeling complex associated protein)
- RNF2 (ring finger protein 2)
- PLD3 (phospholipase D family member 3)
- TMEM212 (transmembrane protein 212)
- FBXL2 (F-box and leucine rich repeat protein 2)
- GNE (glucosamine (UDP-N-acetyl)-2-epimerase/N-acetylmannosamine kinase)
- DNAL4 (dynein axonemal light chain 4)
- LOC390998
- ZNF141 (zinc finger protein 141)
- ZNF442 (zinc finger protein 442)
- KIF13B (kinesin family member 13B)
- PNKP (polynucleotide kinase 3'-phosphatase)
- STX1A (syntaxin 1A)
- THRAP3 (thyroid hormone receptor associated protein 3)
- HERC6 (HECT and RLD domain containing E3 ubiquitin protein ligase family member 6)
- C5AR2 (complement C5a receptor 2)
- ZBTB22 (zinc finger and BTB domain containing 22)
- ZNF611 (zinc finger protein 611)
- BCL2L2 (BCL2 like 2)
- RNF19A (ring finger protein 19A, RBR E3 ubiquitin protein ligase)
- FBXW12 (F-box and WD repeat domain containing 12)
- FGF23 (fibroblast growth factor 23)
- PDK1 (pyruvate dehydrogenase kinase 1)
- SLC44A1 (solute carrier family 44 member 1)
